Organism: Homo sapiens
Source: BioGRID ORCS
Library: Avana (CRISPRn, knockout, Cas9)
Format: Pool, negative selection
Genes scored: 17670
Analysis: CERES
Hit criterion: Score.2 (FDR) < 0.05
Study: Meyers RM (2017), PMID 29083409

Hits (1292):
RAN, TBC1D3C, RPS20, TXNL4A, SUPT5H, CLNS1A, POLR3A, POLR2L, FAU, CHAF1B, LONP1, GINS2, TBC1D3H, MYC, PSMD7, PSMB3, RPP21, MOCS3, PSMA6, POLR2B, LUC7L3, SARS1, LRR1, SS18L2, OSGEP,
RPL27, GEMIN5, WEE1, POLR3K, EEF2, ANAPC11, PSMD14, ANKLE2, PRPF8, VPS25, AARS1, PRELID1, SRSF2, WDR43, KPNB1, CDC123, POLR1C, PDRG1, BUB3, CHMP6, CHMP2A, HAUS1, MMS22L, FMC1-LUC7L2, UBL5,
SNRNP200, RPL12, DAD1, MCM7, CDC20, SF3B5, YRDC, CDC27, POLR2J, POP5, PSMA1, RNPC3, TMED7, RPL4, RAD9A, ATP6V1B2, RRM1, PRPF31, BUD23, POLR3H, YARS2, SNRPB, SNRPD2, PMPCA, UBTF,
ORC6, SNRPD1, PSMB6, RRM2, DYNLRB1, PPWD1, RPS29, RBM22, CDC45, RUVBL1, CHD4, UTP15, MTBP, SRSF7, U2AF1, MTREX, DNAJC17, WDR75, ZPR1, KARS1, DDB1, CENPW, ESPL1, RPA2, RBM17,
CDC16, GTF2B, POLR3B, CCT3, DCTN5, DTL, PSMB4, RPS11, TAF6, COPB2, RPS24, RBM25, MAD2L2, UTP4, FARSB, RACK1, WDR82, NIP7, BIRC5, GINS1, BRF2, TIMELESS, CTCF, POLR2I, SPC24,
PCBP1, SNRPA1, NDOR1, EIF2S1, COPA, SAP30BP, SF3A1, PAFAH1B1, SDE2, POLE2, HSPA9, KIF11, MRPL21, RPS16, HNRNPM, NAA50, RPS3A, PMF1, ADSL, POLD3, DHX37, PSMA3, CIAO3, NUP43, ERH,
CDC7, PCF11, MARS2, EIF3D, RFC3, RFC2, PPP1R2, PELP1, WARS1, PLK1, DONSON, EIF1AD, PDCD2, CPSF4, EIF4A1, SF3B4, PRPF19, TRNT1, RSL1D1, DDX27, ATP1A1, CNOT3, DHX8, SMU1, CDCA8,
LSM2, COPB1, PLA2G10, RPS9, NUDT21, RPL11, RPL37, MVK, CCT4, PUF60, SNRPE, GUK1, RPS17, CDC23, ANAPC2, NOP10, XRCC6, CTNNBL1, POLR2A, BUD31, CPSF1, RPS2, POLD1, RSL24D1, SOD1,
DARS1, NARS1, PRIM1, TRMT112, SRP54, POLR2E, PTPA, SRSF3, COPS5, NUP93, COPS6, POLR2C, RPL10A, DDX49, PCBP2, VPS41, FBL, XAB2, UTP20, AIRIM, CHAF1A, CWC22, CCNA2, SNRPF, SMC4,
RPLP2, PSMD6, CPSF2, SF1, PSMB1, GPN2, DPAGT1, MASTL, PMPCB, ARMC7, AFG2B, ATP6V0C, PDCD11, ZMAT2, RPL19, DDX56, TARS1, HNRNPK, NSMCE3, THAP1, BUB1B, SYS1, RPL8, PSMC6, LTO1,
KRI1, CHMP5, INTS11, RPL24, ETF1, SNAPC5, RPAP1, RPL9, MTOR, NEDD8, XRN2, EIF3I, ZNHIT2, DHDDS, RPA3, RPL18, GNB1L, RBBP8, ELOB, PWP2, ACTL6A, MED30, EIF5, UTP3, NOP56,
NHLRC2, FNTB, DTYMK, MRPS11, VMA22, ATP6V1F, NCBP2, RPAIN, TUBGCP2, NHP2, DCTN6, MED11, FOXD4, YKT6, DYNC1H1, SNAPC3, RPS3, PCNA, NACA, LYRM4, SF3B1, ELP1, EXOSC2, SNRPG, NOC4L,
PGS1, NEDD1, CLP1, GPN1, DNAJC9, HSPE1, MIS18A, ECT2, GTF2A2, MAK16, SRBD1, NUS1, CIAO1, PSMB5, TCP1, PSMC5, INTS3, RPL23, TNPO3, TSR1, DHX15, SBDS, ATP2A2, HDAC3, SMC2,
SNRPC, SLC39A7, ELP6, RPN1, PSMA4, SEC61A1, RNGTT, BDP1, GSPT1, EIF3B, CSTF1, MARS1, YARS1, EIF3G, CAPZB, POLR2D, COPE, RRS1, CENPK, EIF3A, NFS1, ATP6V1A, BYSL, PHB1, RPL7,
NOP2, RPS6, ZBTB11, RPA1, PABPN1, RPL7A, PSMD4, FCF1, RUVBL2, CKAP5, TICRR, NSF, PSMD13, USP5, TINF2, WDR77, CLTC, DBR1, PPP1R8, KCMF1, RPSA, FIP1L1, SNW1, DHX33, PHF5A,
RPS28, TARDBP, TBCB, TOMM22, SAE1, EMC3, PAXBP1, PPP2CA, RAE1, RPS15A, WDR18, NDUFB6, WDR83OS, COPG1, NCAPG, NUTF2, PSMG4, ELP5, RPL32, TRAPPC1, SYF2, EXOSC6, GTF2A1, TRAPPC4, SENP6,
RPL3, PSMA2, PAF1, NSA2, TOP2A, SUPT6H, DDX42, NOB1, CDK7, ZMAT5, RBAK-RBAKDN, ATP6V0B, H3C15, RABGGTB, PREB, CDAN1, ALDOA, POLR1A, ARGLU1, KIF23, TRAPPC3, VPS13D, TOP3A, SRSF11, RPUSD3,
GBF1, NRDE2, RRN3, RPP40, CDC40, GTPBP4, REV3L, RNMT, SMG1, SNRNP27, RNF4, HARS1, RIOK1, MDN1, IARS1, USP36, UBA2, GTF2E1, ARIH1, DUT, RBM48, RPL37A, UBR4, TRIAP1, PAM16,
PPP1R11, IMP3, ACTR2, SF3A2, ACTR6, UFD1, PFDN6, PPP1R10, MRPL4, SLC7A6OS, RPS8, HAUS3, NUF2, TIMM10, HNRNPC, TTI2, EIF3CL, RGPD6, STX5, RPF1, NIFK, RPS12, ATL2, MAD2L1, PSMC3,
NELFB, WDR55, SF3B3, NOL10, VCP, GARS1, NELFA, TAF1C, ANAPC1, RPS25, CRCP, NFRKB, RPL14, SF3A3, TTC27, RPL17, RPS19, ESS2, GGPS1, POLR2K, PRPF6, VIRMA, TUBGCP5, FBXO5, INTS4,
TUBB, NMT1, SNRNP35, HNRNPCL1, SNRNP25, TANGO6, NCAPG2, SART3, NVL, MRPL27, GNL2, SNAPC2, MRPL12, PELO, SMNDC1, ALG2, RPS13, LSM7, ARL2, ATP5ME, RABGGTA, PRMT1, RPL6, SPOUT1, YJU2,
INS, MFAP1, CNOT9, POLA2, RPLP0, RPN2, EMC1, SNRNP70, KRTAP5-7, POLE, ZNF207, BCL2L1, NMD3, CSNK2B, ZNF217, CDC5L, UBE2M, TONSL, SNAPC1, POLR2G, SUPV3L1, RPL23A, DDX51, GTF3A, ALG11,
RBM19, SPC25, GPN3, NDUFS5, MIS18BP1, UBE2N, NPAT, MCM3AP, KIN, RPL5, MRPL14, NOTCH2NLA, RBM8A, RPL31, UQCRFS1, AKIRIN2, MRPL53, NOL6, PSMD1, ELP3, TPX2, PSMA5, PSMB2, LSG1, PPP4C,
NOL9, ANKRD20A2P, ARCN1, RPL36, RPS18, PPIA, NOP14, DDX55, TAF5, RBM39, PSMA7, POLR2F, OR4F4, SEC16A, ZNG1B, PSMD3, EIF3E, BRD4, NUP85, VARS2, CEP192, TSEN54, LENG8, RPL35, HNRNPU,
NUCLEOLIN, WDR7, LAMTOR4, MAT2A, COPS8, NOP9, PSMG3, MRPL33, RBM14, RPL26, USPL1, CYC1, BRIX1, DDX41, PGD, GET3, INTS7, GSTT2B, RAB11A, PPP6C, H2BC4, MRPL49, WDR5, TMA16, QARS1,
CIAO2B, TFRC, SRP19, EIF3H, SEC13, SMC3, RFT1, AFG2A, TBCC, CACTIN, COPZ1, POLR1E, GGTLC2, CTU2, NUDT4, ROMO1, UBAP1, PRELID3B, HAUS5, DPH3, NDC80, RCL1, MRPS21, BANP, VARS1,
CDK1, NAE1, DNM2, SNRPD3, MRPS23, VHL, INCENP, MCM5, SART1, SIVA1, TRRAP, MRPL41, URB1, THOC7, SBNO1, WDR1, RTCB, GRPEL1, INTS6, BRF1, CMTR1, CDIPT, MRPS5, TXN, EXOSC3,
H2AC18, RPS14, NCBP1, YJU2B, EBNA1BP2, IK, BMS1, FAM86B1, GTF2E2, EXOSC8, ZNF830, SUMO2, GLE1, MPHOSPH10, MED6, TRAIP, EEF1A1, PRPF38A, DDX54, RBBP4, URI1, MRPS34, EFL1, PRORP, INTS1,
SCFD1, EIF3M, ISCU, FAM133B, IMP4, MRPL57, C1QBP, INTS9, TERF1, CENPT, OR11H1, KLC2, COPS3, SFPQ, H3C13, RPS21, 729574, FANCF, TOMM40, KRTAP4-2, EGLN1, ACIN1, POLR3F, SSRP1, RARS2,
SCAP, CENATAC, COX6C, AFG3L2, EIF5A, EIF4G2, DHFR, TRAPPC8, ST20-MTHFS, THOC3, METTL16, TAMM41, THOC1, NUDCD3, HYOU1, BOP1, EWSR1, NRF1, SPDL1, ANAPC5, SLU7, ANAPC4, INTS5, ECD, DDX47,
DHODH, ILF3, TSEN2, GEMIN6, HSPD1, UTP18, CUL7, SMIM7, HIRA, ZNF816-ZNF321P, EXOSC5, CHERP, DOLK, PPP1CA, PNKP, SRP14, UBE2L3, WDR3, WBP11, PSMD12, SCO1, RPTOR, RPL18A, METTL14, EIF3F,
RPS5, CCT5, CHCHD1, METTL3, DDX11, ZNG1C, CARS1, CCNH, EIF2B1, DDX24, MNAT1, KAT8, PTCD1, NUP153, TIMM13, MLST8, CCDC59, ZFC3H1, TRAPPC11, UBE2I, RIOK2, TOMM20, SMN2, PRPF4, CRNKL1,
NOLC1, CDT1, CCT2, CDC42, DNAAF10, SEM1, NCOA4, HMGCS1, ZNF407, GINS3, SETD1A, EIF2B3, NOP58, CIAPIN1, KRTAP10-1, HINFP, XPO5, TIMM44, SNU13, TAX1BP1, CFAP298, UPF1, RCC1, SRFBP1, PKM,
TAF7, EMC4, EIF4E, UFM1, CORO1A, FEN1, SNUPN, DDX10, TOPBP1, ISY1, EEF1G, MED8, MED26, SEC61G, DHX36, GOLGA6L1, CNIH4, CCND2, NXF1, RPS27A, RPL13, SGO1, PKMYT1, MST1, PTPN23,
YPEL5, PNPT1, TUBA1C, PRKRA, TMED2, TSG101, POLR1F, ATP5F1D, TICAM2, RBM42, MED10, CWF19L2, CFDP1, USP7, DHPS, CHMP4B, H2BC18, GAPDH, CDK11A, SASS6, H2AZ1, URM1, NUP214, FNTA, HMGA1,
GTF3C2, VEZT, RPL30, ACTR8, HNRNPR, CREBBP, TIPIN, NPLOC4, CHCHD4, MRPL43, TTC1, LINC03124, COX15, SEPHS2, PPAT, RPS15, DDX23, COX7C, PPAN, DNAJC8, NFYB, SRCAP, SSU72, TAF8, PFDN2,
ABCE1, LRPPRC, ATP6V1G1, AURKA, RCC1L, WDR54, ZNF468, DCLRE1B, ATMIN, PPA1, RPL41, UNC50, ATP5MF, ELAC2, BORA, KRABD5, SLC39A10, NDUFAB1, COX5A, MRPS24, UQCC1, SRPRA, CDC25B, WDR12, CDK2,
MRPS14, DENR, CCT8, GSE1, TUBG1, GPS1, PRPF38B, GET1, CNOT6, ZBTB35, DYNC1I2, DDX18, NAT10, PDAP1, NOP16, WDR74, LSM3, ISCA2, WDR24, ADTRP, VMA12, OR52W1, PTAR1, PI4KA, CPSF6,
LRRC37A3, KDM8, XRCC1, PIK3C3, GRB2, COPS4, ANKRD54, USP50, TRMT61B, PFN1, ESF1, NDUFA11, ALG1, MTRF1L, PAK1IP1, MINDY2, RRP7A, EFTUD2, RNPS1, NPIPA1, ARPC3, NCAPD2, LOC7795, RASSF4, RITA1,
AHCTF1, MMS19, KRR1, TEX10, FASTKD5, PCID2, EXOSC4, LETM1, RTRAF, XTBD1, WDR25, FMO1, ACTB, NAA15, STX18, RAB4A, MRPS16, MRPL39, PSMG1, MICOS10, GAS6, SPDYE2, ILF2, EPRS1, UBE2H,
NLE1, COG3, E2F1, SLC9D1, XRCC3, CENPN, EP400, SCD, ACTR10, TUBB8, HSD17B12, STRAP, RPL27A, RBMXL1, H2BC11, NUP155, SNF8, RAD21, SPTLC1, ZFP57, SAP18, NUDC, TTK, PPP2R1A, PHAX,
CDK9, HSD11B1L, CLUH, CCDC86, MSTO1, CRIPTO, SPATA31A6, MRPS6, NDUFA2, LSM4, LAMTOR2, GLRX5, THOC5, IFITM3, PLEKHM2, MRPL36, RMI1, SMG5, ELOA3BP, ASF1A, CSE1L, NFYC, GMPPB, METTL25, NOL8,
ADAT2, NSMCE1, PARS2, ZBTB17, EXOC2, TUBGCP4, NOM1, UBE2D3, MRPL15, XPOT, ATP5F1E, SON, CEP43, XPO1, RNASEH2C, FKBP1A, EIF4G1, RRP12, IARS2, PSMC1, URB2, EXOSC1, MCM2, KRAS, ZC3H18,
PTBP1, OPA1, MRPL9, AATF, TOE1, STAT5A, MRPL10, GMPS, MED22, SRP9, RTF2, TUBA1B, ZFP69B, ELMO2, YY1, PPIE, NDUFA5, NOP53, FBXL14, PRMT5, EPHA1, RBM28, QRFPR, ACO2, CENPH,
RPL34, THAP11, VPS33A, EIF4A3, RHOT2, OLFML3, PTCD3, AQR, PSMB7, TXNL4B, MRPL45, CYB5R4, EPOP, ALG14, CRKL, PRPF3, RPRD1B, DNM1L, SNIP1, OR4K1, MICOS13, EEF2KMT, MRPS26, TFDP1, ATP5F1B,
SDHD, NASP, SHQ1, SNAP91, U2AF2, ANGPTL6, NUP133, MRPL18, OR2T5, NEMF, UPF2, THEM5, VPS35, EMC7, POLR2H, RACGAP1, EXOC5, MRPL55, RPS23, TBCD, COQ4, XRCC5, RBBP5, DBF4, RGP1,
MRPL2, RABIF, COX5B, ERAL1, RPS27, HNRNPL, HSF1, CYS1, DDX21, SUGT1, HYPK, PRPF40A, SFSWAP, GPR137, ALG1L1P, CAD, RRP15, HEATR1, LAMTOR1, MTRNR2L8, CRLS1, CCT7, TSFM, RHOQ, LCE1C,
NDUFA10, SKIC8, MRPL17, IRS2, RANGAP1, NAPG, MRPL16, RPL15, MRPS22, SP2, TFAM, PCED1B, DDX20, MVD, FRG2, NUMA1, SF3B2, SMARCB1, MCM4, NUP205, ZBTB7A, WTAP, MRPL35, TNKS, SEH1L,
RPL26L1, CFD, DNAJC5G, PPA2, PCDHA4, RBM12, AHCY, PPIL4, CHMP7, MRPL32, SRP72, KLLN, EXT1, COG8, KCNK4, LSM8, NOC3L, CTDP1, KRT8, SRSF1, CA7, SKP2, FARS2, PSMD11, WDR48,
C19orf53, HSPA5, NDRG2, C9orf78, TFIP11, PHC1, OR1D2, TMEM258, DIDO1, DHX16, SIGLEC14, UBA3, CHTF18, FOXM1, CCND1, JMJD6, PPP1R7, MRPL37, HEMK2, PSMC2, STON1-GTF2A1L, NDUFB8, RIMKLA, YWHAZ, NKX2-5,
VPS18, HNF1A, SLC7A5, SETD5, NOL7, SIN3A, RPUSD4, CINP, PSMD2, MXRA7, SYMPK, BCLAF1, AHCYL1, HOXA5, GRSF1, POLG2, CDC6, TUBGCP3, COG4, RPL38, MRPL1, MED31, NOC2L, DGKE, PTMA,
METAP2, NUBP1, MYBBP1A, POP1, AGAP6, NBPF3, RTTN, AP2S1, SPPL2C, PROCA1, NRBP1, MRPL51, OR2T2, AURKB, RSRC2, PRC1, HAUS6

Screen: Cell-essential genes in SW403
To identify gene hits at an FDR < 0.05, ORCS estimated FDRs for the CERES Avana dataset using customized gold-standard positive and negative sets of genes. The custom positive set included genes essential in at least 90% of cell lines in both the CERES Avana dataset (PMID:29083409) and the 10 lines included in Bertomeu et al. (PMID:29038160). The custom negative set included genes essential in zero cell lines from one of the two datasets and in <=10% of the other dataset.
Cells: SW403 (Colonic Adenocarcinoma Cell Line)
Setup: Timecourse, 21 Days
Phenotype: cell proliferation
